Organism: Homo sapiens
Source: Harmonizome dataset LINCS L1000 CMAP Signatures of Differentially Expressed Genes for Small Molecules
Set type: small molecule perturbation
Association: gene-small molecule associations by differential expression of gene following small molecule perturbation
Measurement: gene expression by L1000 assay

Increased expression (12):
- AUTS2 (activator of transcription and developmental regulator AUTS2)
- HSPA2 (heat shock protein family A (Hsp70) member 2)
- HSPA1A (heat shock protein family A (Hsp70) member 1A)
- KYNU (kynureninase)
- CHI3L1 (chitinase 3 like 1)
- HMOX1 (heme oxygenase 1)
- CLIC4 (CLIC family member 4)
- DUSP1 (dual specificity phosphatase 1)
- AKR1C1 (aldo-keto reductase family 1 member C1)
- C6orf62 (chromosome 6 open reading frame 62)
- GCLM (glutamate-cysteine ligase modifier subunit)
- AKR1C2 (aldo-keto reductase family 1 member C2)

Decreased expression (8):
HES1 IER3 PRAME PHLDA1 DDIT4 PPARG TIPARP IGFBP3

Set: BRD-K92301463_-666_A375_6.0_h_10.0_um
